Gene list: PHF10
Species: Homo sapiens
Database: Harmonizome dataset CM4AI KOLF21J CRISPRi Gene Perturbation Atlas
Description: PHD finger protein 10. This gene contains a predicted ORF that encodes a protein with two zinc finger domains. The function of the encoded protein is not known. Sequence analysis suggests that multiple alternatively spliced transcript variants are derived from this gene but the full-length nature of only two of them is known. These two splice variants encode different isoforms. A pseudogene for this gene is located on Xq28. [provided by RefSeq, Jul 2008] (NCBI Entrez Gene Database, 55274)
Set type: gene perturbation
Association: gene-gene perturbation associations by differential expression of gene A following perturbation of gene B
Measurement: gene expression by RNA-seq

Increased expression (243):
LOC390937, NAPSA, TXLNB, TRH, SERPINA10, KLRK1, CD1D, TMEM176A, MUC1, RAX, ZNF468, TMEM151A, LAPTM5, TMPRSS11A, SIX3, ACTRT1, OR2A25, CYP26C1, SHC3, TBX20, ZNF98, SYCP1, SYCP2, KLHL35, WEE2,
HNF4A, OR2B6, OPRL1, PTGS1, OR4D9, OIT3, ITIH2, HES2, TMEM39B, SPAG8, FAM9B, LOC102724877, STAP1, RAMP3, MPL, CORO6, FST, TNFSF10, GPR26, ADAD2, RFPL2, TPSD1, GNAT2, TDRD9, MGARP,
NUDT10, RIMBP3C, CRYGA, ALDH8A1, SPMIP9, MCHR1, ADGRG3, MLN, SMLR1, C1QTNF9B, TREX2, NHLH1, ASB9, SRPK3, MYEOV, TSPAN1, PCDHGA9, STAT4, PNMA8B, PNMA6F, LITAFD, FAM240A, LOC124906010, TMEM272, CLEC20A,
CPHXL, TBXT, SMIM41, TTLL13, CFAP65, IMPG1, TAF12, LRIT3, CXCL17, TMEM236, SP140, KRABD1, PEX12, DSG1, PTPRH, MTNR1B, SLFN14, RAB44, SGK1, BHLHA9, DYM, OSTN, HNF1A, ZAR1L, OR2D2,
SAMD15, TARM1, PRR4, C1QL3, OAF, C12orf57, APOBEC4, ZDBF2, EMCN, ALOX5AP, TNR, DQX1, BTNL2, ARR3, CXCR4, S100Z, LRRIQ3, MAP3K19, SCRN2, TMED7, SPIRE1, POF1B, MAGEB17, CEACAM16, GBA3,
NCR3LG1, MBOAT4, PCDHGB2, LRRC46, ERICH6, CT55, KCNA6, CPA2, B9D1, SOSTDC1, BCL2L15, PSG9, QRFP, CYP2D6, KLHDC1, SERPINB5, OR52N2, PHACTR3, ITGAM, SIGLEC11, FCRLB, ALDH3B1, SHISA8, P2RY13, OR2L3,
RGS8, SPATA9, ZC3H11D, HERC1, ITGB3, CLEC9A, TRHR, APOL4, KCNJ15, AQP1, TMEM184A, PPP1R3A, RBP4, GCM1, PPP1R3G, OR10G3, TGM3, MAGEA10, MMRN2, ZC2HC1B, TEX36, SLX1A, PSMA8, CYP2C19, MMP3,
ERAP2, CACNG3, STMND1, OSBPL11, FAM25A, TMEM81, TMEM156, CDCP2, GPT, PF4V1, ICAM2, SLC25A23, GH1, ANXA8, IL33, HILPDA, DCLK1, TMEM9, PRC1, TFE3, SSUH2, FAABTP, GPNMB, ZNF443, GOLGA6L9,
CNKSR3, VEGFA, TMEM127, LRRC14, SPAG16, NINJ1, HEATR5A, NT5C3A, PARL, SEPTIN8, DARS2, TRAPPC1, NTPCR, SELENOP, UQCR11, ST6GAL1, XRCC1, CPNE1, ZCCHC7, ZNF598, NCOA3, MTIF3, POLH, PANX2, C1QTNF4,
GARIN5A, SOD3, EDIL3, PPP3R1, ARHGEF40, PHYH, HBEGF, WIPI1, PKD2, SCAND3, B3GAT1, AGO4, HIPK2, DPCD, RBKS, LRRIQ1, MEPCE, DYNLL2

Decreased expression (97):
UBE2L5 TINAGL1 FRMD1 VSTM2L CACNA1I SLC5A11 RAPSN SENP1 TRDN BRCA2 LRRC61 AGFG2 RASSF6 GYS2 ARHGEF28 LPA PON1 SLC46A1 PHF10 SPRR2F LOC114841035 XKRX LY6K WNT9B METAP1D
NLK BMI1 OR2A14 COL6A6 MAZ OR2A5 ARHGDIG PIGU DNAH5 GLRA1 HDAC7 TAF9 DRD4 P2RX7 AURKC CCNA1 HSD17B8 OPTC ITGA11 PAMR1 NAP1L1 PPEF1 C2CD4D SULT1C4 FBN1
GOLGA8H MUC4 TF CTSK CCDC183 TSPAN16 LAMP2 EPHA2 SMURF2 FEM1C ACBD5 DUS2 MYORG GNA13 C2orf68 INTS14 SPRED3 CYTH3 EIF3F PIEZO1 PSMF1 KEL ELMO3 TIFA ARMC7
CNP POLR1A MTHFD1 RUMY4 TMEM223 DNAI1 HPSE SMC4 IDH3G RNPS1 POGLUT2 MCM3AP RASA2 RFC4 RAPGEF1 NT5DC3 MED25 COQ4 DCHS2 CIAO3 ARPP19 CCN1
